GSE155305_3_v_0_ifitm3_mouse
Mus musculus (genes given as human orthologs), Harmonizome dataset RummaGEO Gene Perturbation Signatures

nras g12d wt hematopoietic malignancy pre b cells transformed ifitm3+/+ oncogene vs bcr abl1 ifitm3 ko hematopoietic malignancy pre b cells transformed / oncogene (RummaGEO, )

Study: GSE155305
Link: https://rummageo.com/term-search?q=GSE155305
Set type: gene perturbation
Association: gene-gene perturbation associations by differential expression of genes across RNA-seq samples from NCBI GEO
Measurement: gene expression by RNA-seq

Increased expression (1236):
AACS, ABCA2, ABCB1, ABCC1, ABCC4, ABCG1, ABHD18, ABI2, ABL1, ABR, ACADS, ACAT1, ACER3, ACO1, ACP2, ACP5, ACP6, ACSL3, ACTN1, ACTR3B, ACVR2B, ADAM15, ADAMTS10, ADAMTS3, ADARB1,
ADCY6, ADD1, ADGRA3, ADGRG1, ADGRG3, ADGRL1, ADGRL2, ADK, ADPGK, AGTRAP, AHCY, AHCYL2, AHR, AK2, AK3, AKAP1, AKT1S1, ALDH16A1, ALDH18A1, ALDH6A1, ALG2, ALG8, AMER1, AMPD2, ANGPT1,
ANK3, ANKRD27, ANKRD46, ANKS1A, ANTXR2, ANXA11, ANXA5, AOAH, AP3B1, AP3S2, APLP2, APMAP, APOLD1, AQP1, ARFGAP3, ARHGAP10, ARHGAP42, ARL1, ARL4A, ARL4C, ARPC5L, ARVCF, ASCC1, ASPH, ASRGL1,
ATAD1, ATF4, ATF5, ATG13, ATG4A, ATG7, ATG9A, ATP10A, ATP5MC2, ATXN1, ATXN7L3B, AUP1, AXIN2, AZIN2, B3GALT1, B3GALT5, B3GNT5, B4GALT4, BABAM1, BACH2, BAHCC1, BATF, BATF3, BBC3, BCAT2,
BCL11B, BCL2, BCL2L2, BCR, BCS1L, BEX3, BHLHE40, BLOC1S6, BLTP3A, BMI1, BMPR1A, BNIP3L, BPHL, BTBD2, BZW2, C12orf57, C18orf54, C19orf47, C1QTNF1, C2CD5, C6orf132, C9orf152, CACNA1H, CALCRL, CAMK2B,
CAMK4, CAPN5, CARHSP1, CBFA2T2, CBLN1, CC2D1A, CCAR2, CCDC107, CCDC112, CCDC47, CCDC91, CCNG1, CCNG2, CD248, CD28, CD81, CD93, CDC42EP3, CDC7, CDCA7, CDCA7L, CDK5RAP3, CDK6, CDKN1A, CDKN2C,
CEBPZOS, CENPQ, CEP164, CEP170B, CEP68, CEP85L, CERCAM, CFAP97, CFC1, CGNL1, CHID1, CHLSN, CHPF, CHPT1, CHST12, CHST2, CILK1, CIMIP3, CITED2, CITED4, CLBA1, CLCN6, CLEC16A, CLGN, CLIC5,
CLN6, CMTM4, CNKSR3, CNN3, CNOT9, COA5, COA8, COL4A2, COMMD3, COQ3, COQ9, CORO2A, COX7A1, COXFA4L3, CPE, CPEB2, CPNE2, CPNE3, CPNE5, CRACDL, CREB3L2, CRIP1, CRIP2, CRLF1, CRTAP,
CRTC3, CRY1, CRYL1, CST7, CSTPP1, CTC1, CTDSPL, CTH, CTIF, CTLA4, CTPS2, CTR9, CUEDC1, CUL4A, CUL7, CUX1, CXXC5, CYB561A3, CYB5B, CYP19A1, CYP1B1, CYP20A1, CYP51A1, DAG1, DAP,
DARS2, DBT, DCAKD, DCBLD2, DCLRE1A, DCLRE1B, DCPS, DCUN1D2, DDAH2, DDB1, DDIT4, DDOST, DDX54, DECR1, DECR2, DELE1, DENND11, DENND1A, DENND2D, DENND5B, DGKD, DGKZ, DHCR24, DHCR7, DHDDS,
DHRS3, DIO2, DLX1, DMRTA2, DNAAF5, DNAJB14, DNAJC1, DNAJC3, DNAJC9, DNMT3A, DNTT, DOCK5, DOCK9, DPAGT1, DPY19L1, DPYSL5, DRC7, DST, DTNB, DTNBP1, DTX4, DUSP16, DUSP3, DYNC2I1, DYNLL2,
ECH1, ECHDC1, ECHDC2, EDEM2, EDRF1, EEIG2, EFHD1, EGLN3, EHBP1L1, EI24, EIF2A, EIF4B, EIF4EBP1, ELL2, ELOVL4, ELOVL7, ELP2, EML2, EML6, EMP1, ENDOV, ENPEP, ENY2, EPB41L4B, EPHB4,
EPHB6, EPHX4, EPOP, EPS8, ERBB3, EREG, ERGIC1, ERMP1, ERN1, ETFA, ETS2, ETV5, EXD2, EXOC4, EXOC7, EXOSC5, EXTL2, EYA1, EYA2, EZR, FADS1, FADS2, FAF1, FAM117A, FAM234B,
FAM32A, FAM43A, FAM78B, FAM91A1, FANCI, FAS, FAT1, FBF1, FBH1, FBXL17, FBXL4, FBXL6, FBXO10, FBXO3, FBXO32, FBXO33, FBXO7, FCHO1, FDFT1, FDPS, FDX1, FEV, FILIP1, FITM2, FKBP5,
FLI1, FMN2, FNBP1L, FOCAD, FOXC1, FOXJ2, FOXO3, FOXO4, FOXRED2, FPGT, FRMD4A, FRMD6, FRRS1, FYRD1, FZD4, GAA, GAB1, GAB2, GALK1, GALNT14, GARS1, GAS2, GATD1, GBE1, GFI1B,
GFRA1, GFRA2, GGACT, GGTA1, GHRL, GID4, GJA1, GJB3, GLB1, GLCE, GLIPR2, GLP1R, GLT8D1, GMDS, GMNN, GMPPA, GNAS, GNB1, GNB4, GNG4, GNL3, GNPAT, GNPNAT1, GOLM2, GORASP2,
GP9, GPCPD1, GPR146, GPSM1, GPT2, GRAP2, GRB7, GRIP1, GRTP1, GSTZ1, GTF2H4, GTF2I, GTF3C5, GTSE1, GUSB, GYG1, GYS1, H1-0, H2AZ2, H6PD, HABP4, HACL2, HARBI1, HDAC6, HDAC7,
HDAC9, HDHD5, HDLBP, HEMGN, HERPUD1, HES6, HID1, HIGD2A, HIKESHI, HINFP, HK1, HMCES, HMGB3, HMGCR, HMGCS1, HMGN3, HMGN5, HMMR, HNF1B, HNRNPLL, HNRNPUL1, HNRNPUL2, HP1BP3, HPGDS, HSCB,
HSD17B10, HSD17B8, HSPA4L, HSPB8, HTRA3, HYCC2, HYOU1, IARS1, IARS2, ICA1, ICAM2, ID2, IDI1, IER2, IFT140, IFT52, IFT56, IFT88, IGF2, IGF2BP3, IGF2R, IGLL1, IKBKE, IKZF4, IL12A,
IL17RA, IL2RA, ILKAP, IMMT, IMPDH1, IMPDH2, INKA1, INPP1, INPP4A, INPP4B, INPPL1, INSIG1, INTS5, IPMK, IQCE, IQGAP2, IQGAP3, IQSEC2, IRAG2, IRAK1BP1, IRF8, IRS1, ISYNA1, ITGA6, ITGA9,
ITGB1, ITIH5, ITM2B, ITM2C, JAK3, JMY, JOSD1, KANK1, KANSL1L, KBTBD11, KCNJ11, KCNK10, KCNN4, KDSR, KHSRP, KIAA1549, KIAA1671, KIF13A, KIZ, KLF3, KLHDC1, KLHDC2, KLHL24, KLHL25, KLHL26,
KLHL5, KLHL9, KMT5C, KRTCAP2, KSR1, KYNU, LAMP1, LANCL1, LARGE1, LAT, LCA5, LCK, LCORL, LDB1, LDLR, LEPROTL1, LETMD1, LFNG, LGALS9, LHX2, LIPG, LMAN1, LMAN2L, LMCD1, LMF1,
LMNA, LMTK1, LONP1, LONRF1, LPCAT4, LPIN1, LRBA, LRP11, LRP12, LRP4, LRP5, LRP6, LRRC20, LRRC40, LRRC8C, LRRFIP1, LRRFIP2, LRRN4, LSM11, LSS, LTA, LTBP4, LUZP1, MACROH2A1, MAGED2,
MAGT1, MAML3, MAN1A2, MAN1C1, MAN2A2, MANF, MAP2, MAP2K5, MAP3K20, MAP3K4, MAP6, MAP9, MARCHF8, MARCHF9, MATCAP2, MBD2, MBIP, MBLAC2, MCM6, MCM8, MCRIP1, MDFI, MED24, MED9, MEGF10,
MEI4, MEIS2, MEMO1, MEN1, MESD, METRN, METTL13, METTL8, MEX3A, MFGE8, MFHAS1, MGAT2, MGAT4B, MGAT5, MGST2, MGST3, MIB2, MICALL2, MICU2, MID1IP1, MID2, MIGA1, MIMS1, MKNK2, MLEC,
MLH1, MMAB, MMP11, MMP13, MMP17, MOSPD3, MPL, MRE11, MRGPRE, MRM1, MROH1, MRPL36, MRPL57, MRTFB, MSH2, MSMO1, MTA1, MTA2, MTARC2, MTCL1, MTDH, MTHFD1L, MTOR, MVB12B, MVD,
MXD1, MYC, MYCN, MYD88, MYL10, MYL4, NAMPT, NARF, NARS1, NAV1, NAXD, NBR1, NCKAP1, NDRG1, NDUFA6, NDUFB2, NDUFB5, NDUFB9, NDUFV3, NEDD4, NEK8, NEK9, NET1, NETO2, NF2,
NFIA, NFIC, NFIX, NFXL1, NHLRC2, NHSL2, NIPSNAP1, NIPSNAP2, NKX3-1, NLRC5, NLRP10, NME4, NNT, NOB1, NOL4L, NOP10, NOP14, NOTCH3, NPEPL1, NPTXR, NRARP, NRP2, NRROS, NRXN2, NSDHL,
NSL1, NSMCE4A, NT5DC2, NT5E, NTNG2, NUBPL, NUCB1, NUP107, NUP62, NUPR1, NUTF2, NXNL2, OAF, OAT, OCIAD1, OPTN, OSBPL5, OSGEP, OSTN, OXCT1, OXR1, P2RX3, P4HA1, P4HB, PABPC1,
PADI2, PAFAH2, PAG1, PAIP2, PALM, PALM2AKAP2, PALS2, PAN2, PAQR8, PARD6G, PARN, PARP16, PARVB, PAXX, PC, PCCA, PCCB, PCGF2, PCGF6, PCK2, PCNX1, PCYT1A, PCYT2, PDCD4, PDCD6IP,
PDE4D, PDE8A, PDHA1, PDIA6, PDK1, PDLIM1, PDP1, PDP2, PDXDC1, PER1, PEX26, PEX5L, PEX6, PFKL, PFN2, PGBDF, PGGHG, PGK1, PGM1, PGRMC1, PGRMC2, PHF10, PHKA2, PHLDB3, PIGA,
PIGP, PIH1D1, PIK3R2, PIMREG, PIP4P2, PITPNC1, PITPNM1, PJA1, PJA2, PKD1L3, PKP4, PLA2G2F, PLAG1, PLCB3, PLCG2, PLCL1, PLEKHA1, PLEKHA5, PLPP5, PLSCR3, PLXDC2, PLXNA2, PLXND1, PMF1, POC1B,
POLA2, POLD1, POLD2, POLI, PPM1H, PPME1, PPP1R3B, PPP1R3E, PPP1R9B, PPRC1, PRDM8, PRDX2, PRDX4, PRDX5, PRKAR2B, PRKCA, PRKCH, PRKCSH, PRKRA, PROB1, PROS1, PROSER3, PRR5, PRRG4, PRSS57,
PRXL2C, PSAT1, PSKH1, PSMG2, PTGER2, PTGER4, PTGR3, PTGS1, PTOV1, PTP4A3, PTPN5, PTPRA, PTTG1IP, PUS10, PXN, PYCR1, PYGB, QARS1, QDPR, RAB17, RAB31, RAB37, RABAC1, RABEPK, RAD51D,
RAD52, RAI14, RAMP1, RAP2A, RAPH1, RASAL1, RASAL2, RASGRP2, RASSF1, RBPMS, RCAN3, RCBTB2, RCN1, RCOR3, RDH10, REM2, RENBP, REPIN1, RETSAT, REV1, RFC1, RGS10, RGS12, RGS3, RHBDL3,
RHOBTB2, RIOX2, RNASEH2A, RNASEH2C, RNF10, RNF141, RNF144B, RNF149, RNF150, RNF169, RNF214, RNF26, RPL12, RPL15, RPL18A, RPL23, RPL24, RPL32, RPL36A, RPL5, RPN1, RPN2, RPS11, RPS19, RPS29,
RPS3A, RPS4X, RPS8, RRAGD, RSRC1, RTKN2, RTL5, RTN4RL2, RUNDC3B, RUNX3, RUSF1, RXRA, SAMD10, SAMD5, SANBR, SAPCD2, SAR1A, SARAF, SARS1, SBK1, SCAPER, SCARB1, SCLT1, SCLY, SCN4B,
SCUBE3, SDHA, SEC24C, SEC61A1, SEC61B, SEC61G, SELENOM, SELENON, SELPLG, SEMA4A, SEMA4D, SENP2, SENP8, SEPTIN11, SERF1B, SERP1, SESN2, SESTD1, SETD7, SF3B2, SFXN2, SGO1, SH2D2A, SH2D5, SH3BGRL2,
SH3BP1, SHB, SHMT2, SHROOM3, SIGIRR, SIGMAR1, SIPA1L2, SIRPA, SKI, SKP1, SLC12A2, SLC13A2, SLC17A3, SLC17A8, SLC17A9, SLC1A4, SLC22A15, SLC22A5, SLC25A1, SLC25A23, SLC25A44, SLC25A51, SLC25A53, SLC2A1, SLC2A9,
SLC30A4, SLC31A2, SLC35C1, SLC35E4, SLC35G1, SLC38A10, SLC38A7, SLC39A10, SLC39A11, SLC39A14, SLC39A6, SLC39A7, SLC3A2, SLC43A1, SLC44A2, SLC68A1, SLC6A9, SLC71A2, SLC75A1, SLC7A1, SLC7A3, SLC7A5, SLC9A8, SLC9D1, SMARCD1,
SMIM19, SMOX, SND1, SNED1, SNX14, SNX5, SOAT1, SPART, SPATS2, SPATS2L, SPCS1, SPCS2, SPECC1, SPINDOC, SPNS1, SPRY1, SPTY2D1, SQLE, SRD5A1, SREBF2, SRFBP1, SSC5D, SSR1, SSR3, ST3GAL1,
ST7, STARD10, STARD4, STAU2, STEEP1, STK25, STT3A, STT3B, STXBP5, STXBP6, SUCLG2, SUFU, SUN1, SURF4, SUSD1, SVEP1, SVIL, SVIP, SWI5, SYDE2, SYNDIG1L, SYNE3, SYPL1, SYTL1, SYTL2,
TAP2, TARS2, TBC1D16, TBC1D24, TBC1D4, TBC1D9B, TBCA, TBCD, TBCEL, TBKBP1, TBL2, TCEAL9, TCF25, TDRD7, TEAD1, TECR, TEDC1, TENM4, TENT2, TES, TEX264, TFAM, TGFB3, TGFBR1, TGFBR3,
TGM2, THAP4, THEM6, THNSL1, THRB, THYN1, TICAM2, TJP3, TK1, TKT, TLE6, TLK1, TM7SF3, TMED10, TMED9, TMEM132E, TMEM164, TMEM176A, TMEM176B, TMEM185B, TMEM238, TMEM250, TMEM256, TMEM258, TMEM38B,
TMEM39A, TMEM41A, TMEM41B, TMEM59, TMEM59L, TMEM86A, TMTC4, TMUB2, TNFRSF18, TNFSF8, TNPO3, TOM1, TOM1L2, TOPBP1, TPD52, TPH1, TPK1, TRAF3IP3, TRAM1, TRAM2, TRAPPC6A, TRAPPC9, TREML2, TRERF1, TRIB1,
TRIM16, TRIM28, TRIM3, TRIM35, TRIM65, TRMT2B, TRMT9B, TRPC3, TRPC6, TRPM1, TRPV3, TSHZ1, TSPAN4, TTC3, TTLL10, TTPA, TUBGCP2, TUBGCP3, TUSC1, TWIST1, TWSG1, TXN, TXNDC11, TXNDC5, TXNRD3,
UAP1L1, UBA2, UBE2A, UBIAD1, UBN1, UBQLN2, UBQLN4, UCK2, UEVLD, UFL1, UGDH, UPK1B, URI1, USF2, USP54, VARS2, VAV3, VDAC1, VEGFA, VEGFB, VIPR2, VPREB1, VPS26B, VPS37C, VPS39,
VPS8, VSIR, VWA8, WAPL, WDFY1, WDR48, WDR83OS, WDR89, WHRN, WLS, WRNIP1, WWC2, WWP1, XKR5, XPOT, XRCC2, XRCC5, XXYLT1, XYLB, YARS1, YARS2, YBX3, YDJC, YIF1B, ZAN,
ZAP70, ZBTB12, ZBTB38, ZC3H12C, ZC3H14, ZC3H7B, ZC3HAV1L, ZCCHC18, ZCCHC8, ZDHHC13, ZDHHC15, ZDHHC8, ZER1, ZFP36L2, ZFP41, ZFP62, ZFP90, ZHX1, ZHX2, ZMAT3, ZNF146, ZNF219, ZNF22, ZNF239, ZNF322,
ZNF358, ZNF395, ZNF462, ZNF512, ZNF518A, ZNF521, ZNF629, ZNF664, ZNF704, ZNF768, ZSCAN12

Decreased expression (1162):
DNM2, ATP6AP1, SLC25A12, LMO7, CDC42SE1, ARHGEF6, SH3PXD2A, METRNL, AKAP12, CLTC, ACSF2, IGFBP4, EIF4E3, BFSP2, FHOD1, UBAC2, AMZ2, ZFHX2, DNAH12, ARHGAP45, CD244, IRF9, SAMHD1, ANKRD29, CYRIB,
BTLA, HOXA7, RGS2, RDH13, TNFRSF13C, PLXNA3, RNASE6, PMAIP1, EBF1, STXBP1, SPIB, CD19, BLTP3B, MAPKAPK2, ANPEP, SPRY4, TIRAP, CDH17, IQGAP1, XDH, RELB, SGPL1, TUBB3, TCIRG1, OGA,
SELENOP, S100A11, CHP1, PIK3IP1, PXDC1, WDR47, DHX58, IL22RA2, TAPBP, RNF144A, PTMS, SLC14A1, LBH, STK40, IL10RA, ELOA, EEF2K, MTMR1, IKZF3, CCDC134, CERK, MAGOHB, FGGY, CARD11, CTNND1,
PDE7A, SIK3, ARHGAP26, MTX3, ICOSLG, FUNDC1, BTG2, NCF1, SLN, HLA-DOB, STK10, TUBB4B, EVI2B, DIAPH1, DHRS7, ACER1, MGAT1, PISD, GPR171, PRKAR2A, TPM3, MYLK3, PLK1, SH3KBP1, BAZ1A,
TXNDC16, RALGPS2, PMP22, PRCP, ACSS1, GM2A, ZNF318, C19orf44, BICD1, GCNT1, PTTG1, DOK3, CPM, WSB2, NLRC4, PPP1R16B, CSF1, TEX51, FYN, BCL7A, SERPINB7, SLC12A6, ARMCX4, ARPC5, SPI1,
CD40, DBNL, LIFR, ATF6, FCER2, LEKR1, TRIM59, PKIG, PITPNA, KDM2A, EIF2AK3, PLEKHG1, TESPA1, CD5, IFI30, BANK1, SLC16A13, CYBB, RAB21, NR6A1, ANKRD9, ATG4D, PTPN6, CD52, AGPAT3,
LGALS3BP, SEMA6D, NEURL3, TRPV2, HCCS, SHISA5, SLAMF9, ITGB2, DNAJB6, SPO11, PHKA1, MS4A2, TM6SF1, NCOA3, TMEM64, FZR1, CD2AP, CRYBA4, B3GNT8, SERINC5, PLEK, CD47, COBLL1, CAPG, ATP6V0A1,
TNIP1, BCL9L, CLPTM1L, RAB5B, SORL1, CASK, ITGA8, CEP250, DUSP5, NKD1, PLPP3, HRH2, ACTR3, ARID3A, STEAP3, DOCK2, PLIN3, NIBAN2, POLD4, TMC7, ALDH2, TECPR1, MVP, LY6D, PNO1,
IRF7, HERC4, STAT4, USP24, WDR1, ECI2, TEC, SLAMF6, SPATA13, MTCL2, EPDR1, CBX4, B4GALNT1, LPXN, NPTN, CIB1, TNFRSF10B, IFI27L2, CAPZA1, MAML1, TIFAB, BMP2K, RBM5, SLC9A7, STK38,
PELI1, TMEM184B, CSF2RB, ARHGAP25, TLR9, SETDB2, PTER, MAVS, CR2, STK24, GALNT11, PIK3AP1, FSTL1, YPEL3, RDH12, MTFR1L, MAP3K7, XYLT1, NUDT7, UBE2H, GID8, SHFL, LEF1, UNC93B1, CAMK1D,
SAFB2, CD53, CEMIP2, COL6A2, RABEP2, EHD4, ARPC2, ATP6V0B, TTBK2, SMIM20, TGFBR2, MYH10, MRTFA, CMTM6, TOMM34, RAPGEF5, VIRMA, CHD3, ARHGDIB, KIF16B, SRPK3, COL6A1, ADD3, PHF8, ARHGAP4,
RERE, STAT5A, PLCB2, DENND3, ARHGAP11A, APBB1IP, FAM168B, KLRG2, GSTT1, RIPK3, PLAC8, NFAM1, TANC1, PPM1M, BHLHE41, CARD6, SCN4A, FAM78A, FIBCD1, GPR18, TSNAX, GPR183, SELL, RBM12B, BBLN,
EHMT2, TTYH3, E2F2, CTDSP2, PCDH9, CD55, CEP15, ADAR, SH3BP5, ADRA2A, RALGPS1, IL36G, BOK, CD38, SCN8A, IKBKB, SLAMF1, STAT1, OR13A1, TET2, PRKCG, TUFT1, TARM1, TBL1XR1, PACC1,
EPSTI1, IL4R, CTSO, IDUA, CCDC50, TLN1, VCL, SLC4A7, GPAM, PMEL, THBD, FAT3, UBXN11, BCL2L14, TAGAP, MFSD12, ABCD1, GPSM3, LNPEP, LRRC59, TTC21B, TBC1D14, SLC66A3, CREG1, DMPK,
GPM6B, NLRP3, BIN1, SH2B3, GRK2, CDS2, RBM45, CHD9, IFNGR1, MADD, KCNC3, INSM1, CD276, SP100, MAGI3, RASSF3, IRF5, PDE2A, EVL, PCBP3, EPB41, ARL8A, LGMN, AKAP13, SENP1,
GNAI2, ZBTB7B, SLAMF7, STK4, PPFIA4, EFNB1, LIPA, EDEM1, BCL2L13, COMMD8, ITGA4, NR2C1, RNF44, ENTPD1, FGD2, MAST3, PSAP, KPNA1, SAMD4B, SOCS3, TMEM63A, KLK8, SLC25A15, ORAI2, SLC37A3,
SESN3, TLE3, MYO1C, BMAL1, SLC35F3, PPP3CA, ECPAS, THEMIS2, PLEKHO1, ACOT7, NKD2, EOGT, TOR3A, GGA2, CRYBG1, ATP1B1, DDX19B, MAP3K3, MBNL1, STAMBPL1, OSBPL8, IL21R, GLIPR1, TP53INP2, PIM1,
CSDC2, PSD4, KMO, ERG, BAIAP2, MAP7, TNKS2, RMI2, SKIL, MYO7A, CEP170, ITGB7, IVD, ALPL, HOPX, LIMD2, ITLN1, RPS6KA1, N4BP2L1, CSNK1E, HDX, KIF23, PPP3CC, RGL1, ST6GALNAC3,
BCL2L1, DENND4A, RASGRP1, JUND, RNF41, POP1, CACNA1I, FNDC7, PYM1, NINJ1, LPAR5, FGL2, TMEM255A, VOPP1, BTK, SYK, GPR174, GLUL, CLCF1, NAAA, AHNAK, DCP2, USP40, LATS2, LMTK2,
MSR1, AKNA, TRIM26, CRIP3, PEAR1, EPHA2, PFKFB3, LYN, PPP1R18, LASP1, CD82, BICD2, CD68, CMPK2, NFKBIE, GALNT10, PIP4K2C, CCM2, PRKAG1, SNX27, REEP2, CACNB1, CD84, NMI, RNF157,
FAM111A, BCOR, C19orf38, DGKH, FIG4, RAB7B, GSDMD, AREL1, MYBPC3, RGS19, GPR137B, CEP85, RUBCNL, SIK1, B3GNT3, CD36, HMGCLL1, PRC1, CCR7, BOP1, TRIP12, GRN, JADE2, RHBDF2, C5orf63,
ITPRID2, CHST15, ZYX, ISLR2, BICRA, UBL3, HERC3, TCOF1, PARVG, MYADM, NUP88, IQSEC1, SMOC1, DENND1B, PRKDC, PGF, FZD7, LYPLAL1, ATP6V1B2, BMF, SIKE1, TNFAIP8, GLDC, USP32, TPST2,
PTPRS, TMED8, ERC1, GDI2, TPM4, STRN4, GRAMD1B, ICAM1, ASB2, PHLPP2, CREBBP, TRAF5, CLOCK, RGS8, RP2, PLA2G4A, SURF2, SLC2A6, CHAD, PRKCB, CYRIA, ARHGAP9, TXNRD1, KIAA0040, GFOD1,
PMEPA1, APOBEC1, GOSR1, DOCK8, KLHL6, LRCH1, SHKBP1, SERINC3, D2HGDH, ZNF496, SGK1, PGS1, SMAP2, BAG2, NFATC1, SLC2A3, HSPH1, ZNF710, HNRNPH1, POLR3B, LXN, UHRF1, RASSF2, CFAP126, BCL9,
SLC43A2, CDK5RAP1, UBASH3A, POPDC1, PPCDC, NCOR2, RRM2, RCBTB1, SLC39A4, GPR132, TARBP1, ACBD3, DNAJC7, SLC12A7, NRXN1, DGKE, MTSS1, DONSON, TSPAN5, SH3BP2, NT5C2, CD48, PCYT1B, ARID5A, RIGI,
RNF213, INAFM2, GPR82, MYO5A, ZC3H12D, P2RY12, TMPRSS3, EVI5, HIPK2, CWF19L1, ZSWIM8, TIGAR, MILR1, ABI3, ARID4A, GAS7, SLC16A6, NCOA7, ZWINT, CD180, ARHGAP30, EAF1, IL16, CACNA2D4, PTPRC,
BST2, ADGRE5, CA2, CEP55, TRAK2, ALCAM, CD24, IGF1, CCL1, ARRB2, STING1, WNK1, FILIP1L, SLC37A2, AKIRIN1, HEXA, L3MBTL3, EGR2, LGALS1, EP300, CAPN1, SLC15A2, FBXL5, FAAP24, DTX3,
FOXO1, ZNF385A, OTUB2, PCDHA6, MED13L, DAB2IP, POU2AF1, IRF3, MYO16, MAK16, WDFY4, BCL11A, KIRREL1, PTGR1, ZNF248, RUFY1, ARID3B, S100A6, BAZ2B, PCDHB14, ZDHHC9, RAB39A, PRELID3B, ACTG1, MCCC2,
CYBA, CCND1, DGLUCY, PLXNC1, FLNA, JAK1, COLQ, CCDC69, MARCKS, SLC26A1, CCNE1, PHACTR2, IRAK2, SLC50A1, ZSCAN26, TBK1, GMIP, ZC4H2, FLNC, BCL6, ITSN2, FCRLA, GRB2, KIAA0930, MZB1,
KLHL22, TMEM119, RASA4, PTPRE, PLXDC1, ANKRD33B, PEDS1, CAPN2, MAGED1, RIOK3, PLD4, CALM1, VPS18, TMEM131L, PACSIN1, ANKRD13A, FMNL1, TTC39B, CD79B, CELF1, TIPE2, RAB14, MARCHF1, CCDC85C, KMT5B,
MED14, TMEM154, ERO1B, UCHL1, RMP24, MAP3K5, ATP1B3, LY86, ZNFX1, PIK3R5, PREX1, PLEKHA2, ECE1, RETREG1, GPD1L, TTLL12, WSB1, CTSH, TRPA1, UVRAG, GNAQ, DYRK4, NCF2, KLF2, SGSH,
GLCCI1, TWF1, FCMR, AGBL1, PLPP2, MYH9, ZBTB4, BYSL, TDRKH, ACKR2, IZUMO1R, ACSBG1, TMOD3, CDK2AP1, POPDC3, GALNT6, NEURL1, LAPTM5, FTH1, DHX40, KIF2A, USP33, NEURL1B, RPGR, EMP3,
SMAD3, TRAF6, DNMT3B, WASHC4, HCLS1, HSH2D, ELK3, MTUS1, CAP1, LY75, KCTD17, GDI1, ACTR2, TNFSF11, KIF20A, TMF1, DGKA, BROX, SCML4, TRAFD1, FGD3, MCL1, LRATD2, TREM1, STAP1,
PDE4B, EBPL, MSN, NRBP1, SEZ6, PCED1B, GRAMD4, LAMB3, EPN1, GFI1, TENT5A, SGIP1, PKN1, COL27A1, CDK17, PDGFB, TRDMT1, CD22, STK17B, ITGAL, GSN, PNPLA7, MGAT4A, DOK5, PARP14,
TUBB6, HHEX, MED13, DTD1, ITM2A, SLC15A3, RUBCN, PRKD2, TMSB10, DDR1, PDE3B, BCAS1, CDC25B, PPP1R21, FRY, MYO1F, FCER1G, USP12, ART4, EGR1, MYO15B, DNAH5, RCOR2, LRRC57, CNP,
DLX5, FAR1, GADD45A, VASP, ZNF483, CNTLN, PCMTD1, STAT3, TRAPPC5, CD83, DUSP7, BLVRB, CPLX2, CWC22, KDM8, DUSP4, CRYBB1, GCH1, TLR4, BLK, MFN2, TUT7, POU2F2, DOP1B, KCTD12,
CCR1, S100A10, HSDL2, SRP14, ARL5C, CTSE, PIGT, SNX29, GRM6, UBE4B, ATF7IP, MEF2C, DOK2, PGAP1, TASL, NUAK2, PCDH11X, TMEM243, PMM2, ANKFY1, CS, GDF11, ZNF263, PAFAH1B3, ARHGDIA,
AP1S3, GIT2, AP3M2, CYTH4, LTB, SH3BGRL3, C8orf48, UHRF2, SAE1, C9orf72, FXR2, ASS1, TACC1, PSME3, SFMBT1, C1orf226, CORO1A, CA13, PARP8, EPB41L2, OXSM, SNN, CORO1C, ID3, DDX25,
CTSS, UGGT1, PHYH, CFP, ARID1A, NIBAN3, PRKCD, LRRC32, CLEC4G, CNN2, TEP1, IL5RA, UBE2J1, LACTB2, BNIP2, SH3TC1, ZFP36L1, MAML2, LDLRAD3, PGM2L1, PLD1, COL5A2, RFTN1, SLC66A1, LPCAT1,
TAL1, MGRN1, MAP4, TNFAIP1, SECISBP2L, CDHR2, RFK, PARP3, HLA-DMA, BLNK, LRRC42, IRS2, SRRT, PLEKHB2, CSDE1, PRR33, CD44, SIDT2, CASP8, RAB3GAP1, MLXIP, PDE4A, AP1G2, LIPE, HPGD,
EZH2, CBX2, INPP5F, ANKRD13D, SNX20, PIM3, EVI2A, MORC3, INF2, ZCCHC2, NDST1, PBXIP1, ODAPH, ZNF296, HLA-DMB, FUBP3, DCK, RAB5C, HGSNAT, CACNA1E, CBL, TPST1, DEGS2, AFF3, REL,
CRLF3, SDR39U1, CSF1R, APOBEC3H, DDI2, BTG1, LCP1, CRHBP, CCL22, NOCT, DDX24, MAP3K19, CDC42SE2, AAGAB, CHAC1, PDE1A, TMBIM6, DNAJC15, SMIM3, MYEF2, CRPPA, FETUB, ZFPM1, TXNDC15, SPAAR,
ZNF335, PIK3R3, VKORC1, DISC1, IL13RA1, MGARP, AIM2, CD74, CHD7, BST1, PPM1F, UBE2Q1, BCL2L11, CFH, SNX2, PRKAA2, GSAP, SCIMP, TIFA, RNASE4, LRRK2, IPO8, SSH3, ARLN, ZDHHC2,
LACC1, YWHAG, EEIG1, CBX7, FKBP15, SEMA4B, RAG1, USP35, HSD17B11, HPS3, RPF2, S100A5, PPP2R1B, HIVEP2, ACP3, TRAF3, EHD2, REN, TYK2, SAYSD1, JUN, NOPCHAP1, MPG, KPNA2, SELENOW,
AMOTL1, PRDM2, MACIR, ADCY7, PIK3C2B, NTPCR, HIPK3, PRKX, GNS, HCK, CAMK2N1, TOR1AIP1, BIN2, MX1, SERPINF1, IRF2BPL, USB1, PECAM1, ACVR1B, KDM6B, LSP1, ST3GAL6, COTL1, KLHL18, GIMAP4,
GPAT3, DNAJB5, MAPK7, FNBP1, MFSD6, WDR13, RAG2, CYSLTR1, SLC25A45, S1PR4, RASA3, DNAJA1, STX7, DDX5, LMBRD1, AP1AR, SLPI, HLA-DQA1, CPVL, EPHX1, CPPED1, IKZF1, SMYD2, SSH2, ST8SIA4,
TRIM25, SUMF1, NFKB2, TAB2, NAA40, PHF19, FXYD7, PANK1, TADA2B, MAN2A1, STMN1, PCDHAC1
